CDC25B
Homo sapiens, Harmonizome dataset CM4AI KOLF21J CRISPRi Gene Perturbation Atlas

cell division cycle 25B. CDC25B is a member of the CDC25 family of phosphatases. CDC25B activates the cyclin dependent kinase CDC2 by removing two phosphate groups and it is required for entry into mitosis. CDC25B shuttles between the nucleus and the cytoplasm due to nuclear localization and nuclear export signals. The protein is nuclear in the M and G1 phases of the cell cycle and moves to the cytoplasm during S and G2. CDC25B has oncogenic properties, although its role in tumor formation has not been determined. Multiple transcript variants for this gene exist. [provided by RefSeq, Jul 2008] (NCBI Entrez Gene Database, 994)

Set type: gene perturbation
Association: gene-gene perturbation associations by differential expression of gene A following perturbation of gene B
Measurement: gene expression by RNA-seq

Increased expression (224):
ITIH2, RAMP3, ENDOU, NPFF, NXPE1, CXCR2, RPL3L, EBLN1, MYO1A, CXCL1, ADAMTS15, PIWIL1, DNAAF8, ADH6, GOLGA8H, C1QTNF2, BHLHA15, SCGN, PKLR, KCNK15, PNLDC1, CXorf58, CACNA2D4, PAX2, ZNF560,
SKOR1, PCDHGB3, KRT20, PNMA5, UNC13C, MBLAC1, TNFRSF6B, SCG2, WDR87, FETUB, GFAP, XCL1, OCM2, TTLL8, F2, DPPA3, NAA11, OTUD6A, TBATA, MMP20, KHDC3L, SPNS2, SSTR3, CACNG1, BIRC3,
TRPV2, TRPV6, TRPV5, GUCY2F, ZNF556, CYP26A1, LOC124900192, ST6GALNAC2, LTB4R2, TRAPPC3L, VN1R1, SPEM1, PDF, TMPRSS3, MIOX, TTR, YIPF7, HAO2, OR9H1, LOC114841035, SPATA31H1, STRIT1, REELD1, RNF227, CCN5,
RMC1, SQOR, HTR3E, MS4A5, OLAH, C3orf80, MAG, FAM43B, PRB4, USH1G, HNF4A, TMPRSS11F, SOX1, MEOX1, CBLN3, MOV10L1, C9, NR0B1, FAM186A, RNF113B, TPTE, TLR8, OVOL3, SCRT2, NAPSA,
LGALS4, OR52N4, BTNL2, RSPH10B2, GPR12, ZNF703, TCEA3, BRDT, CYP1A2, SCP2D1, ECM1, DBX1, CSF3R, WDFY4, AMER2, ADGRF5, APOL6, RHAG, RNF148, RETNLB, LCN1, GOLGA8K, EVI2A, DRC1, ARHGAP40,
REG1A, QRFP, UBXN10, DLX3, SIGLEC11, FGR, LY96, TBX1, CFB, SNX31, APOC2, C11orf16, KLF1, HTR4, NLRP9, LPA, RAB7B, TMEM184A, CD22, FAM9B, ASCL1, BOD1L2, CYP27B1, DEFB135, ETV2,
GYS2, LPO, LEP, CACNG3, TPH1, SDSL, OR5A1, SLC10A5, ASMT, NELL1, ZNF365, KREMEN1, NRP2, MRPS23, TGFBR1, ESRP2, RPS2, DNAH1, CARMIL1, EIF4A3, FEZ1, STARD4, ZNF345, COL12A1, NCAN,
FGF4, SERPINI2, EDNRA, SSC4D, UBE2J1, EMX1, UROD, MDH2, GPR22, STYXL2, CDHR4, SHBG, NCBP1, TSHZ1, BCDIN3D, DUT, SLCO1B1, NOTCH1, RAB8B, ARHGAP35, TSG101, CDCA3, IQCK, HEBP1, ZNF236,
POLR3G, RPAP2, GLRX2, MTR, FBXO44, PSMC3IP, MIGA1, PHF21A, GRIPAP1, NOX4, CLTRN, IGFBP6, MYO19, LRCH2, POLR2C, MTCH1, PDIA6, SGCB, UBAP1L, LTBP4, SIVA1, GAPDH, SKA1, DECR1

Decreased expression (99):
- TTC22 (tetratricopeptide repeat domain 22)
- VSTM4 (V-set and transmembrane domain containing 4)
- GABRQ (gamma-aminobutyric acid type A receptor subunit theta)
- ERVFRD-1 (endogenous retrovirus group FRD member 1, envelope)
- TMPRSS11A (transmembrane serine protease 11A)
- ETNPPL (ethanolamine-phosphate phospho-lyase)
- BTNL8 (butyrophilin like 8)
- EFCAB8 (EF-hand calcium binding domain 8)
- CDH6 (cadherin 6)
- COLEC10 (collectin subfamily member 10)
- CD300A (CD300a molecule)
- F7 (coagulation factor VII)
- MMP3 (matrix metallopeptidase 3)
- IRF2BP2 (interferon regulatory factor 2 binding protein 2)
- TRAF3IP3 (TRAF3 interacting protein 3)
- OVCH1 (ovochymase 1)
- BBS5 (Bardet-Biedl syndrome 5)
- C2CD4B (C2 calcium dependent domain containing 4B)
- LRTM3 (leucine rich repeat transmembrane protein 3)
- LY6L (lymphocyte antigen 6 family member L)
- TRPA1 (transient receptor potential cation channel subfamily A member 1)
- COX8C (cytochrome c oxidase subunit 8C)
- EFCC1 (EF-hand and coiled-coil domain containing 1)
- SH3TC2 (SH3 domain and tetratricopeptide repeats 2)
- TCAP (titin-cap)
- AGXT2 (alanine--glyoxylate aminotransferase 2)
- TUBA4B (tubulin alpha 4b)
- TEKT5 (tektin 5)
- PGF (placental growth factor)
- WARS2 (tryptophanyl tRNA synthetase 2, mitochondrial)
- METTL25 (methyltransferase like 25)
- ZFYVE16 (zinc finger FYVE-type containing 16)
- IQSEC2 (IQ motif and Sec7 domain ArfGEF 2)
- SIGIRR (single Ig and TIR domain containing)
- KLC3 (kinesin light chain 3)
- SPICP3 (Spi-C transcription factor pseudogene 3)
- TRIM2 (tripartite motif containing 2)
- CELF1 (CUGBP Elav-like family member 1)
- TOP3B (DNA topoisomerase III beta)
- TBC1D16 (TBC1 domain family member 16)
- R3HDM2 (R3H domain containing 2)
- PELI1 (pellino E3 ubiquitin protein ligase 1)
- ZNF687 (zinc finger protein 687)
- NDUFS3 (NADH:ubiquinone oxidoreductase core subunit S3)
- ADGRE5 (adhesion G protein-coupled receptor E5)
- TLR2 (toll like receptor 2)
- ZFAND5 (zinc finger AN1-type containing 5)
- RIPK1 (receptor interacting serine/threonine kinase 1)
- LTO1 (LTO1 maturation factor of ABCE1)
- RIMKLB (ribosomal modification protein rimK like family member B)
- NLRX1 (NLR family member X1)
- CHD7 (chromodomain helicase DNA binding protein 7)
- STAG3 (STAG3 cohesin complex component)
- PTPRB (protein tyrosine phosphatase receptor type B)
- LYST (lysosomal trafficking regulator)
- ASIC1 (acid sensing ion channel subunit 1)
- HJV (hemojuvelin BMP co-receptor)
- TEDC2 (tubulin epsilon and delta complex 2)
- GOSR2 (golgi SNAP receptor complex member 2)
- MIER2 (MIER family member 2)
- P3H3 (prolyl 3-hydroxylase 3)
- RBM23 (RNA binding motif protein 23)
- CLMB (calcimembrin)
- AGO1 (argonaute RISC component 1)
- RASA2 (RAS p21 protein activator 2)
- MRPL21 (mitochondrial ribosomal protein L21)
- SNRK (SNF related kinase)
- RAPGEF4 (Rap guanine nucleotide exchange factor 4)
- ANAPC1 (anaphase promoting complex subunit 1)
- ZBTB46 (zinc finger and BTB domain containing 46)
- ACSM6 (acyl-CoA synthetase medium chain family member 6)
- DPYSL4 (dihydropyrimidinase like 4)
- ARHGDIG (Rho GDP dissociation inhibitor gamma)
- SLC22A2 (solute carrier family 22 member 2)
- MASP2 (MBL associated serine protease 2)
- HSBP1L1 (heat shock factor binding protein 1 like 1)
- CYB561D1 (cytochrome b561 family member D1)
- KIF11 (kinesin family member 11)
- ING5 (inhibitor of growth family member 5)
- SYN2 (synapsin II)
- TRIP12 (thyroid hormone receptor interactor 12)
- LRRC8E (leucine rich repeat containing 8 VRAC subunit E)
- AQP11 (aquaporin 11)
- SLC8A1 (solute carrier family 8 member A1)
- ZNF518A (zinc finger protein 518A)
- ZFX (zinc finger protein X-linked)
- FAM184A (family with sequence similarity 184 member A)
- ZBTB7B (zinc finger and BTB domain containing 7B)
- USP25 (ubiquitin specific peptidase 25)
- UNC5CL (unc-5 family C-terminal like)
- NECTIN2 (nectin cell adhesion molecule 2)
- ZNF283 (zinc finger protein 283)
- ARHGAP27 (Rho GTPase activating protein 27)
- EXOC6 (exocyst complex component 6)
- CHGA (chromogranin A)
- ZNF625 (zinc finger protein 625)
- IER3 (immediate early response 3)
- SLIT3 (slit guidance ligand 3)
- CENPS (centromere protein S)
